BRD-K88198340_2-(6,6-dimethoxy-3-oxocyclohexa-1,4-dienylcarbamoyl)phenyl acetate GNFk-3_A549_24.0_h_10.0_um
Homo sapiens, Harmonizome dataset LINCS L1000 CMAP Signatures of Differentially Expressed Genes for Small Molecules

Set type: small molecule perturbation
Association: gene-small molecule associations by differential expression of gene following small molecule perturbation
Measurement: gene expression by L1000 assay

Increased expression (68):
- SMAD3 (SMAD family member 3)
- TNFRSF12A (TNF receptor superfamily member 12A)
- FTH1 (ferritin heavy chain 1)
- IGL (immunoglobulin lambda locus)
- MSLN (mesothelin)
- H3C10 (H3 clustered histone 10)
- KLF4 (KLF transcription factor 4)
- MT1G (metallothionein 1G)
- FHL2 (four and a half LIM domains 2)
- MAGEA12 (MAGE family member A12)
- TFPI (tissue factor pathway inhibitor)
- SFN (stratifin)
- 1060P11.3
- EGFR (epidermal growth factor receptor)
- DSP (desmoplakin)
- SERPINE1 (serpin family E member 1)
- FCGBP (Fc gamma binding protein)
- HK2 (hexokinase 2)
- MT2A (metallothionein 2A)
- JCHAIN (joining chain of multimeric IgA and IgM)
- DLC1 (DLC1 Rho GTPase activating protein)
- ST14 (ST14 transmembrane serine protease matriptase)
- BIK (BCL2 interacting killer)
- DNAJB2 (DnaJ heat shock protein family (Hsp40) member B2)
- TFF1 (trefoil factor 1)
- ADIRF (adipogenesis regulatory factor)
- PLA2G2A (phospholipase A2 group IIA)
- HMOX1 (heme oxygenase 1)
- SYNJ2 (synaptojanin 2)
- MT1F (metallothionein 1F)
- CPVL (carboxypeptidase vitellogenic like)
- SESN1 (sestrin 1)
- LPIN1 (lipin 1)
- CCN2 (cellular communication network factor 2)
- SIDT2 (SID1 transmembrane family member 2)
- WT1 (WT1 transcription factor)
- PHYH (phytanoyl-CoA 2-hydroxylase)
- PLAC8 (placenta associated 8)
- MT1X (metallothionein 1X)
- CCL2 (C-C motif chemokine ligand 2)
- RBKS (ribokinase)
- MSRB2 (methionine sulfoxide reductase B2)
- FAS (Fas cell surface death receptor)
- CDKN1A (cyclin dependent kinase inhibitor 1A)
- MT1H (metallothionein 1H)
- MAGEA1 (MAGE family member A1)
- EMP1 (epithelial membrane protein 1)
- LY96 (lymphocyte antigen 96)
- PANX1 (pannexin 1)
- FOSL1 (FOS like 1, AP-1 transcription factor subunit)
- H2BC12L (H2B clustered histone 12 like)
- MAGEA3 (MAGE family member A3)
- H1-2 (H1.2 linker histone, cluster member)
- GPRC5A (G protein-coupled receptor class C group 5 member A)
- LDLR (low density lipoprotein receptor)
- GATA3 (GATA binding protein 3)
- ST18 (ST18 C2H2C-type zinc finger transcription factor)
- PTX3 (pentraxin 3)
- CDKN1B (cyclin dependent kinase inhibitor 1B)
- ATF3 (activating transcription factor 3)
- PLAU (plasminogen activator, urokinase)
- MAFF (MAF bZIP transcription factor F)
- PSAP (prosaposin)
- TFF3 (trefoil factor 3)
- TM9SF3 (transmembrane 9 superfamily member 3)
- MAGEA6 (MAGE family member A6)
- HPCAL1 (hippocalcin like 1)
- H2BC12 (H2B clustered histone 12)

Decreased expression (44):
ALDH3A1, ARL4C, ARPP19, CA2, CBR3, CCND2, CD200, CD24, CDCA4, CEACAM6, CFLAR, EREG, FGG, FKBP1A, FXYD2, GSAP, GUCY1A1, H1-10, HES1, HGD, IFITM1, KRT23, LAMB1, LXN, MARCKS,
MELK, MYH10, NTS, PLAT, POSTN, PPOX, PTGS2, RAB11FIP1, RBM3, RECQL, SCEL, SIRPA, SLC4A4, SLPI, SNRPB, SRC, TESC, TMPO, TNFAIP2
